BRD-K23674935
Homo sapiens, Harmonizome dataset LINCS L1000 CMAP Chemical Perturbation Consensus Signatures

Set type: small molecule perturbation
Association: gene-small molecule associations by differential expression of gene following small molecule perturbation
Measurement: gene expression by L1000 assay

Increased expression (57):
- STAT5B (signal transducer and activator of transcription 5B)
- RNH1 (ribonuclease/angiogenin inhibitor 1)
- TRIM48 (tripartite motif containing 48)
- EDEM1 (ER degradation enhancing alpha-mannosidase like protein 1)
- WASF3 (WASP family member 3)
- NEK11 (NIMA related kinase 11)
- MAP2K6 (mitogen-activated protein kinase kinase 6)
- CNTN5 (contactin 5)
- SRPK2 (SRSF protein kinase 2)
- TET3 (tet methylcytosine dioxygenase 3)
- GRN (granulin precursor)
- SLC1A6 (solute carrier family 1 member 6)
- SLC12A5 (solute carrier family 12 member 5)
- BAD (BCL2 associated agonist of cell death)
- CAMTA1 (calmodulin binding transcription activator 1)
- BIN2 (bridging integrator 2)
- CSF2RA (colony stimulating factor 2 receptor subunit alpha)
- ARAP2 (ArfGAP with RhoGAP domain, ankyrin repeat and PH domain 2)
- FBXL14 (F-box and leucine rich repeat protein 14)
- IFT46 (intraflagellar transport 46)
- CSRP1 (cysteine and glycine rich protein 1)
- MKNK1 (MAPK interacting serine/threonine kinase 1)
- AAK1 (AP2 associated kinase 1)
- CTNNA2 (catenin alpha 2)
- RAB40B (RAB40B, member RAS oncogene family)
- CCL14 (C-C motif chemokine ligand 14)
- PXDC1 (PX domain containing 1)
- IFNA4 (interferon alpha 4)
- GPSM3 (G protein signaling modulator 3)
- SNAP91 (synaptosome associated protein 91)
- FIS1 (fission, mitochondrial 1)
- LYST (lysosomal trafficking regulator)
- TNFAIP8 (TNF alpha induced protein 8)
- PSAP (prosaposin)
- SCARB2 (scavenger receptor class B member 2)
- PBXIP1 (PBX homeobox interacting protein 1)
- H2AX (H2A.X variant histone)
- PLCH1 (phospholipase C eta 1)
- BANK1 (B cell scaffold protein with ankyrin repeats 1)
- MNDA (myeloid cell nuclear differentiation antigen)
- MYO16 (myosin XVI)
- PLS1 (plastin 1)
- IL16 (interleukin 16)
- HSPA1L (heat shock protein family A (Hsp70) member 1 like)
- ANKRD34C (ankyrin repeat domain 34C)
- KIAA0319 (KIAA0319)
- CD1A (CD1a molecule)
- RARB (retinoic acid receptor beta)
- STXBP5L (syntaxin binding protein 5L)
- GABRA1 (gamma-aminobutyric acid type A receptor subunit alpha1)
- GORASP1 (golgi reassembly stacking protein 1)
- MGMT (O-6-methylguanine-DNA methyltransferase)
- FZD5 (frizzled class receptor 5)
- FTH1 (ferritin heavy chain 1)
- CD226 (CD226 molecule)
- DAXX (death domain associated protein)
- RAB32 (RAB32, member RAS oncogene family)

Decreased expression (67):
- HSD17B10 (hydroxysteroid 17-beta dehydrogenase 10)
- APBB2 (amyloid beta precursor protein binding family B member 2)
- ELP1 (elongator acetyltransferase complex subunit 1)
- SH3BP5 (SH3 domain binding protein 5)
- MT2A (metallothionein 2A)
- RPL28 (ribosomal protein L28)
- NUP160 (nucleoporin 160)
- PPIA (peptidylprolyl isomerase A)
- RPS5 (ribosomal protein S5)
- PLCB3 (phospholipase C beta 3)
- VPS33B (VPS33B late endosome and lysosome associated)
- EBF2 (EBF transcription factor 2)
- H2AJ (H2A.J histone)
- MAMLD1 (mastermind like domain containing 1)
- RPS2 (ribosomal protein S2)
- SLC27A2 (solute carrier family 27 member 2)
- RPL18 (ribosomal protein L18)
- LOC202181
- ZSCAN2 (zinc finger and SCAN domain containing 2)
- RPLP1 (ribosomal protein lateral stalk subunit P1)
- GNAI1 (G protein subunit alpha i1)
- PALMD (palmdelphin)
- TNS1 (tensin 1)
- PRRC2C (proline rich coiled-coil 2C)
- SLURP1 (secreted LY6/PLAUR domain containing 1)
- GLTP (glycolipid transfer protein)
- COX6A1 (cytochrome c oxidase subunit 6A1)
- GDPD3 (glycerophosphodiester phosphodiesterase domain containing 3)
- PLA2G4A (phospholipase A2 group IVA)
- ZNF217 (zinc finger protein 217)
- ZNF493 (zinc finger protein 493)
- SBNO1 (strawberry notch homolog 1)
- RPLP0 (ribosomal protein lateral stalk subunit P0)
- ZBTB16 (zinc finger and BTB domain containing 16)
- C9orf78 (chromosome 9 open reading frame 78)
- KRT84 (keratin 84)
- AFP (alpha fetoprotein)
- PCDHGB4 (protocadherin gamma subfamily B, 4)
- MBL1P (mannose binding lectin 1, pseudogene)
- KLK12 (kallikrein related peptidase 12)
- TMEM147 (transmembrane protein 147)
- SOX18 (SRY-box transcription factor 18)
- FAU (FAU ubiquitin like and ribosomal protein S30 fusion)
- APOLD1 (apolipoprotein L domain containing 1)
- ALPI (alkaline phosphatase, intestinal)
- CNOT9 (CCR4-NOT transcription complex subunit 9)
- PRLR (prolactin receptor)
- PBOV1 (prostate and breast cancer overexpressed 1)
- KRT36 (keratin 36)
- RPS20 (ribosomal protein S20)
- VSTM4 (V-set and transmembrane domain containing 4)
- ATP11A (ATPase phospholipid transporting 11A)
- LETM1 (leucine zipper and EF-hand containing transmembrane protein 1)
- CDC42SE1 (CDC42 small effector 1)
- PODXL (podocalyxin like)
- TLX2 (T cell leukemia homeobox 2)
- RGSL1 (regulator of G protein signaling like 1)
- MMRN2 (multimerin 2)
- GPR4 (G protein-coupled receptor 4)
- H2BC11 (H2B clustered histone 11)
- PSME4 (proteasome activator subunit 4)
- DIDO1 (death inducer-obliterator 1)
- CHAF1B (chromatin assembly factor 1 subunit B)
- SNRPA1 (small nuclear ribonucleoprotein polypeptide A')
- ADCY3 (adenylate cyclase 3)
- POLR3G (RNA polymerase III subunit G)
- JAM2 (junctional adhesion molecule 2)
